Set: BE-86-FY67_0.01uM
Species: Homo sapiens
Database: Harmonizome dataset NIBR DRUG-seq U2OS MoA Box Gene Expression Profiles
Description: Dose=0.01uM, Enoxolone, 11-beta-Hydroxysteroid Dehydrogenase Type 2 (11beta-HSD2) Inhibitors;17beta-Hydroxysteroid Dehydrogenase Type 3 (17beta-HSD3) Inhibitors;11-beta-Hydroxysteroid Dehydrogenase Type 1 (11beta-HSD1) Inhibitors targeting HSD11B1, HSD11B2, HSD17B3 (Novartis, 10114)
Link: https://pubchem.ncbi.nlm.nih.gov/compound/10114
Set type: drug perturbation
Association: gene-drug perturbation associations by differential expression of gene following drug perturbation
Measurement: gene expression by RNA-seq

Increased expression (13):
RPL31, RPS3A, RPS13, PSMA4, UQCRQ, RPS24, PRDX1, RPS23, RPL22, RPL35, BEST1, SRP14, GGT1

Decreased expression (10):
OAZ1, CDC42EP1, CSK, SRMS, ESYT1, PMEPA1, LZTS3, DVL1, HAPLN3, ZYX
